# EPZ-005687

Organism: Homo sapiens
Source: Enrichr library LINCS L1000 Chem Pert Consensus Sigs
Set type: genes differentially expressed after treatment with a drug or compound
Resource: https://maayanlab.cloud/sigcom-lincs/#/Download

Up-regulated or higher (247):
KAT6B, CALD1, DBN1, XPNPEP1, DLD, FBXL12, SLC19A2, ZNF331, NDRG4, APLP1, FAXDC2, CD79A, TFPI2, DHCR7, PEG10, JCHAIN, HNRNPA1, XPO7, PCDH9, MICAL1, FRMD4B, RAB4A, CBR1, VAV3, MAPKAPK2,
CD74, DDIT4, E2F8, FDPS, KIAA0753, MAGEA6, JAM3, RFC5, APOBEC3B, KCTD12, NRN1, TPPP3, ALDH2, KLF11, TCN1, SYCP2, MAGEA12, SYT1, ERAP2, FDFT1, INA, SLC31A2, TLR4, HGF, MAL,
DCUN1D4, EVL, SCG2, THBD, ST3GAL5, KCNN2, CSF1R, CADM1, IDI1, CKB, SLC27A3, PDP1, KLF9, HMGB1, NAGK, FGFBP1, DYNLT3, SDC1, MXRA8, TPM4, MPZL1, NR2F6, AREG, KIF20A, CAMK2N1,
PCCB, YWHAE, QKI, MLLT11, LEFTY1, SIK1, CPPED1, MPP1, TMPO, REEP1, CORO1C, CPB1, PPFIBP2, UBE2G2, RPIA, TCF4, LDLR, FRY, CXCL3, CEACAM7, ADGRE2, PKD2, INSIG1, ODC1, PAH,
GRB14, CD1E, GLS2, GNMT, CYP4F3, MAFB, TOPBP1, CXCL14, ZMAT3, TUBB4B, NAXD, DCLK1, HEY1, LAMA3, PDGFRL, TBC1D1, SLIT2, CRELD2, IGSF3, PER2, TFF1, CXCL2, PRMT5, ACTR2, ACKR3,
AGPAT5, FADS1, CLU, PGAM1, SRSF5, GULP1, CCL18, CTSV, IDH3A, MYO5C, IQGAP2, NRGN, DUSP3, BPGM, SELENOP, RBP1, GZMB, PCK2, EXOSC4, PLK1, COL6A1, ADH1B, ADD3, ACADM, AP1S2,
SQLE, PLCL2, RAB20, TLE1, SPR, SH3TC1, SGCE, PBK, SLC6A8, RTN4, PSMB10, COBL, HBEGF, HLA-DRA, POU2AF1, CPM, SLC47A1, CD1D, STAMBP, ARMCX1, ACVR1B, PLD3, HMGCS1, ANGPTL2, MCOLN1,
AKR1B1, GPM6B, DUSP6, NOTCH3, DST, HMGCR, TPD52L2, DDX42, SPRR3, HNRNPA0, MERTK, MAGEA3, SV2A, MAPK6, DPT, CD14, TMEM97, MSRB1, MAP2K6, WIF1, SMC1A, WFS1, RNH1, PIP4K2C, CCT7,
SC5D, LYZ, ROGDI, CTTN, SHC1, ADGRG1, MSMO1, SCN3A, PDE4DIP, RCAN1, PMM2, MZB1, EIF4A1, ERBB4, NAPA, PUDP, GSTO1, ST3GAL6, EHD3, MUC4, MFAP2, BMP4, CRK, CD93, NVL,
DIAPH1, PTPRE, CYB5R2, APOBEC3A, CST3, TUBA1A, NME5, RAD51C, KIF5C, MDK, SLC9D1, FEZ2, CEBPA, DYRK3, GDF15, CTSZ, PRKACB, TREM1, RCN1, GPC3, PTPN3, ACOT7

Down-regulated or lower (241):
RND3, PLAAT4, WNT5A, IFI44L, HDAC1, TBX3, FHL2, WT1, PDIA3, PLCB3, RGS16, LGALS4, CFB, MSN, ABCC4, NDP, OLFM4, ASS1, ELOVL5, LRRN3, IFIH1, TBL1X, ITGAV, AHCYL1, CRYBG1,
GTF2H5, DES, PSTPIP2, IGFBP2, TSPAN8, CLDN3, CCL5, IGHMBP2, ADAM28, REG3A, IFI6, PDGFC, DRAM1, CRP, TCF21, CYP1B1, BIRC3, RPS8, RRAS2, RUNX3, PDZK1IP1, TIMM9, PIP, PAPSS2, GABARAPL2,
PXDN, MYBL1, METRN, BZW2, SERPINE2, FOSB, CLCA1, EPHA3, MB, MATN2, HEBP1, TPST2, CDC42EP3, RHOH, RASGRP3, HDGFL3, DSP, RNF167, MYLK, TSPAN12, MMP7, DUSP22, APMAP, PLA2G2A, TARP,
SYNM, KCNQ1, PIEZO1, COL15A1, PLOD2, TPD52L1, PBX3, SORD, HOXC6, HSD17B6, IER5, TNFRSF11B, PADI2, TMEM204, PTX3, HSPA12A, TMEM176A, ALDH1A3, CCL4, CHODL, LRIG1, ARPP19, RBM15B, LOX, HSPA1A,
SI, TACSTD2, APOD, HP, RAB29, FCGBP, MMP1, STK38L, GREM1, CP, SLC38A1, LSM5, TCTN2, CCL2, ID2, PLPP3, KDM5D, ADO, TAF1D, ADAM9, RGS10, DPF2, TULP4, GAPDH, BBOX1,
SOD2, AMMECR1, HAT1, CA2, MYB, LCN2, LIF, SRD5A1, DNAJA3, GNAI1, PNOC, SWAP70, OSBPL3, ADIRF, EIF5A, MYBPC1, ARHGDIB, RFX5, GALNT7, ABLIM1, TXNL4B, IFITM1, MMP12, PDZD2, IMPDH2,
DEFA5, AGR2, EIF1AY, MARCKSL1, IKBKE, HOMER3, HOPX, DNM1L, SLC2A5, HPGDS, CHP1, TPD52, NUPR1, SLC75A1, SNX5, NUP85, MAVS, SLC5A1, HMGCS2, GRAMD2B, GOLM1, POLG2, BCAM, SUPV3L1, SMAD3,
ITGAM, PLIN2, DDX3Y, PCMT1, FABP7, GJA1, IFIT1, DPP4, PIEZO2, SCD5, TARBP1, S100A6, IKZF1, C3, DHRS2, DLC1, FXYD3, SOX9, ACTC1, GNG12, LGALS3BP, FBLN5, RAB21, GSDMB, GGT1,
KRT23, CNN1, FTH1, POLR2L, CDC25B, OXTR, ZNF586, CST7, SLC4A4, EGR2, EXT1, BAG2, FGF2, CYBRD1, SAMSN1, ETHE1, SERPINA3, NPY, ENG, CERK, CD320, TESC, AOC1, PCNA, P4HTM,
KLK2, CLEC2B, FTL, PANK2, IL2RG, ALDH7A1, HEATR1, AZGP1, TGM2, PLS1, ADAMDEC1, RPL36, CD69, SSPN, ACTG2, IFI44
